P005091
Homo sapiens, Harmonizome dataset DeepCoverMOA Drug Mechanisms of Action

Link: https://pubchem.ncbi.nlm.nih.gov/compound/2819993
Set type: drug perturbation
Association: gene-small molecule associations by differential expression of gene following small molecule perturbation
Measurement: protein expression by mass spectrometry

High expression (100):
ARSB HBA1 F5 WNK2 CPAP IFRD1 HAL CLU CEMIP2 TRIB1 FLNC SMTN HMOX1 PGAP4 BAHCC1 PLD1 SESN2 PPARD RSAD1 FN1 PLEKHA8 KBTBD2 ZFP1 PPP2R3A CYP4F11
PMS1 HSPA6 TIMP2 MCTP2 DUSP14 APOBEC3B TAOK2 APOBEC3D MAP1LC3B2 KIF20A HSPA1A SLC31A1 HSBP1 F2 INCENP TAB3 UBE2S KCTD13 CCN2 JUN CENPE IFIT3 KCTD5 VWA5A PSMB10
KLK6 PLD6 TICRR CCN1 HSP90AB4P SLC61A1 AMOTL1 DNAJB4 IL27RA TIFA CKS2 CDCA3 DEAF1 AURKA APOE SIGIRR MAP3K20 BAG3 KLHL15 LAMC2 HMGCS1 PHETA1 ARL14EP SELENOK TTC13
RGPD8 CPN1 CCNB1 SRXN1 IGFBP3 CDIPT RNF7 NUSAP1 NPNT CD63 ASPM SIX5 MANEA SPRED2 SGO2 NFKBIL1 QTRT1 VIM ZNF518A LCP1 QSOX1 AURKB GTSE1 ABCB1 MARK4

Low expression (100):
ZFAND3, GBA2, ZGRF1, GGT7, ANKRD12, LRP11, GTF2A1, MT2A, IFT52, SETMAR, ZFP64, BCLAF3, LAMP2, COA5, ZNF749, REPIN1, GLRX5, ACTBL2, ZNF584, GET1, IRX4, PLEC, SHANK2, PRMT2, FAM161A,
KLF13, PIK3AP1, PIGO, FBXL8, PIAS3, BID, PTPRD, CNPY2, KLHL22, CD2BP2, NDOR1, VKORC1, PCBD2, GOLGA4, KIF26A, ERVK3-1, LMO4, PPP1R14B, S100A5, PEX5, ADGRF1, BAD, PLEKHA2, WDSUB1, MCRIP1,
ZNF12, TCP11L1, EPOP, WASHC3, SUMF2, JDP2, CENPH, ANKRD16, TOP1MT, INPP5A, DIXDC1, DCAF5, DNAAF2, TXNDC12, USP30, CHCHD6, KLHL9, SPRTN, ZNF397, ENO1, GM2A, TMEM9, COX6B1, ZNF280B, ELOVL1,
ATP7A, DUSP7, OBSL1, TMEM106B, COX19, MYBL1, KIAA0753, UQCC6, MACC1, MRPL34, S100A2, CCDC9B, CAMLG, MAF1, TRAPPC2, PRDM4, KLHL2, GPT2, H2AC18, ACY1, SNRNP35, COX20, DTNBP1, PCSK9, ANO10
